Experiment: FOXQ1 SIRNA MDAMB231 HUMAN GSE79586 RNASEQ UP
Species: Homo sapiens
Database: ChEA3 benchmark signatures
Content: genes that go up after a single transcription factor is knocked out, knocked down or overexpressed (GEO study)

Genes (499):
ARF4 TGFBR2 BIRC2 EIF4G2 RNASE12 DICER1 EIF4A1 EIF4H LASP1 UBE3C CARS1 EFCAB14 PPP2R1B UBB MCL1 P4HA2 LBR RAC2 DYNC1LI2 PTGES3 CLIC1 MYO1E ATP6AP1 NAMPT CANT1
EIF2S2 CAND1 CD2AP XRCC5 UBR4 ADAM9 GALNT1 KLHDC3 PSMC2 ITGB1 LDHA G6PD FKBP1A PLOD1 NFE2L1 PSMB2 TMED5 GALNT18 TRIM16L STK10 IL6ST CAP1 EIF5A DDAH1 H2AZ1
SQSTM1 RPS21 ABR ATP5F1A DDX5 RANGAP1 RPLP0 FLNC PGAM4 CYCS ITGA5 COLGALT1 SREBF2 SLC1A5 MARS1 XPO5 ATP13A3 C2CD2 NIBAN2 VDAC1 GALNT10 HUWE1 SSRP1 DEPDC1 PPP2CA
CTSB OGDH AP2M1 CILK1 GFPT1 MKI67 ARL6IP1 CORO1C ARHGEF12 PRRC2B SSR3 SYNGR2 HMGA2 FTL ATP2B1 SERPINE1 ADGRE5 TNFRSF10B NCEH1 SSR1 SEC24C MORF4L2 LAMB3 SRRM2 HMGCR
MAPK6 ACTB TLN1 PAPOLA FOSL1 SLC20A1 SMC1A YBX1 PCBP1 RNF4 BNIP3L GNAI3 TUBA1B STK40 TMSB10 WDR1 PPIA ENTPD6 NT5E CDV3 GNAI2 VCL BZW1 TNC SON
SURF4 TTYH3 ABCE1 UBE2K EEF2 ZFP91 MT-CYB SLC25A3 KPNA2 OTUB2 HNRNPC PNRC2 PSAT1 HNRNPU ACTR2 LMNB2 GALNT2 SLC16A3 CAPZA1 ELOVL5 JPT1 TUBB4B ABCF1 PTPRJ NECTIN2
SERPINA1 MAPRE1 INSIG1 FLII YWHAB HNRNPH1 TPM4 PPP1R18 PSMD13 PDIA4 BIRC3 CCT5 UBE2D3 AGPAT3 HM13 RAN UBC CALM1 DNMT1 SFXN1 STIP1 LIMK1 AP2B1 AP2S1 PTP4A2
GCNT2 CD82 HNRNPA3 NUP58 CSE1L CD164 CDK6 SETD5 RRBP1 SH2B3 HIPK3 UBE2V1 GOLM1 SEMA4B YWHAG CFL1 IPO7 KIF1C SLC43A3 SHC1 PGD G3BP2 BRWD3 SNRNP200 CAPN2
MTCH1 YWHAE MCFD2 HSPA8 IER3 MAP1B LSS PCSK9 SDC4 CLTC CSDE1 GOLGA4 ECPAS ACTR3 TMEM14B HNRNPK AXL ANLN VEGFA DDOST DDX39B RBFOX2 MSN SRPRA ASPH
TMEM245 RCN1 ACTN1 CCNA2 LGALS3BP SCARB2 GNAS IGF2R BNIP3 PRRC2A RBPJ RDH11 HMGA1 LRP10 CSF1 RPN2 TAPBP EPHA2 SLC22A5 RTN4 MORF4L1 P4HB TMED9 TMBIM6 EFHD2
NOTCH2 ANXA6 DNAJA1 NUCKS1 SLC6A6 SERBP1 SYPL1 KIF3B DHCR24 TUBA1C SF3B2 SRPK1 API5 PEA15 LARP1 ESYT1 PDIA6 ERO1A BLTP2 MMP14 PLXNB2 ARPC1A NPM1 PLAU ACTG1
DHCR7 ACSL4 HSP90B1 RPS3 SEPTIN9 XPOT E2F7 TRIM16 SH3GL1 DNAJB1 EIF4EBP2 CANX BCL9L PSME3 OTUD4 KCTD20 MPZL1 VCP TRIM44 BSG ENO1 TPM3 PBRM1 IRAK1 HYOU1
DDX3X SLC7A1 ADAMTS9 CD276 PSMD2 TRIM28 MT-ND2 B3GNT5 RPS7 PTPRK YWHAZ TOP2A SMURF2 PLIN3 MINK1 RAD23B PPP1R15B HIPK2 ACSL3 SVIL TRIM8 DNAJC5 ARPC2 CDC27 NCAPD2
PFN1 RPN1 TGFBR1 HSP90AB1 HNRNPL ALDOA EIF3C AGO2 CCT3 PPIF ALCAM IARS1 LDHB HLA-A SH3BGRL3 MYO10 GPX1 OAZ1 GMFB MICB PTBP1 GNS DYNC1H1 MTMR2 EHD1
RCC2 PRRC2C GARS1 PDIA3 HMGB2 RPL8 ERLIN1 FLNA COL4A2 PXDN PSME4 S100A11 MSMO1 FDFT1 MTOR DCP2 ACLY HDGF LARS1 ILF2 KHNYN CCND3 SHISA5 PPIL1 SSR2
MAPK14 CALM3 CBX5 EPG5 HSPA9 SORT1 DSTN ITGA6 ARF3 FNDC3B FTH1 TMED10 RRM2 FDPS SEPTIN7 CDCP1 CD44 ITGA3 IPO5 CAPZB SPCS3 TCP1 NRAS CALM2 HDLBP
PTPN14 HMGCS1 ILK TBC1D9B AZIN1 AFAP1 RPS2 POLR1G GBP3 SH3KBP1 STAT3 GAPDH RPL41 CNN2 EFTUD2 ATL3 PANK3 MPRIP PPIB NSD2 COL5A1 IQGAP1 PRPF8 YOD1 STT3B
DCAF7 ANKRD52 SKP2 TAGLN2 DPP9 UBE2Z MAP4K4 RNASE1 ADAM10 STK38 ICAM1 TUBB2A CCT6A LDLR PPT1 RHOC SEC61A1 HSPA5 CALR ADAM19 MAP4 CAPRIN1 YARS1 PTK2 PATL1
DENND6A TFRC NRBP1 MICA FADS1 SEMA7A AARS1 EGFR COX8A ECE1 RPSA LRRC59 ACTR1A TGOLN2 MYL6 MKNK2 TNPO1 CERS2 MET HNRNPA2B1 CYP51A1 MT-ND1 STT3A ARHGDIA CDK16
LGALS1 CLDN12 APMAP MT-ATP6 TPI1 PGK1 SLC35A4 PABPC1 EI24 MYBL2 HPCAL1 KDELR2 CCND1 UBA1 PSMD11 TPX2 FERMT2 CD74 RPS10 FADS2 RPL27 PAFAH1B2 EIF4G1 MT2A
